Gene list: Genes Changed In HDACi 4B Treated Vs Untreated Friedreich Ataxia Carrier Blood Cells GSE30933
Species: Homo sapiens
Database: Enrichr library HDSigDB Human 2021
Study: GSE30933
Set type: gene signatures collected for Huntington's disease research
Resource: https://www.hdinhd.org/

Genes (1945):
PGD, ZNF219, SGPL1, ITFG1, NSUN5, SNRPN, SLC16A11, CPEB4, MAMLD1, UBFD1, TRIM46, IL6R, DIPK2A, FXYD1, ELANE, HECW2, CNEP1R1, ZNF841, CPT1B, COMMD10, ZNF267, NKTR, EEF1A2, MYPOP, ACCS,
ITK, DBN1, PLEKHA8, ARPIN, TNPO1, MAP4K2, ZNF607, EFNA1, MAP4, NCBP2L, DPP9, KIF1C, SNRPD1, DSC2, EPB41L5, AK2, SLC18B1, DAGLB, BANK1, IL18R1, RCOR3, BPNT2, ALG13, GOLGA7B, GTF2H3,
ABCA3, CXCR1, PFN2, EXTL2, ATP6V0E2, ARMCX2, KHNYN, SLC35F6, NIPSNAP3B, KIR2DL5B, CD70, WDR6, ST8SIA1, SLC29A3, MICAL1, CPNE8, PCSK5, GPD1L, AP5S1, LZTS3, POGLUT3, HAGH, LMBR1L, RECK, LTC4S,
MAOA, ALG10, ADAMTS4, PNP, POPDC2, H4C13, CLEC4A, CYP20A1, ZHX3, PPID, PLXNB1, SAMD4A, PLOD3, MRPL50, ADARB1, NAPB, KIR2DS2, OVGP1, KIR3DL2, FAM216A, SP140, ANO8, SARM1, FEZ1, LACC1,
SLC7A8, IREB2, STPG1, CCDC32, POLB, KIR2DL4, PDXDC1, CCL18, MST1L, AFG1L, EIF2B3, CDC42EP4, CD6, ADCK5, SPG7, CHMP5, SDCBP, BET1, SCARB1, CCDC14, MRI1, COL9A2, DCK, SON, PDPK2P,
ZBTB3, GALK2, PRKCH, FOXD1, BTN2A2, EIF2AK2, SELENOM, PGAM4, INPP4B, TAF5L, NOP16, NRTN, CAVIN1, DHX37, ATG7, FEZ2, STX7, PLCG2, MYADM, NOSIP, METTL17, ZBTB5, POU2F1, FANCE, EGR1,
COPRS, TAF1B, H1-10, YAF2, TBC1D10C, ASAP3, TTC39C, PGGHG, NKD2, NOXA1, MTURN, SPAG7, ATL3, NCKIPSD, MAN2A2, PTCH1, ACTR2, JAKMIP3, ZNF836, MRPL18, APOC1, ITGA2B, FUCA2, SEMA4F, HPRT1,
ARMCX4, MCM4, RMDN1, ANGPTL6, CAST, FOXD2, LZIC, NLRC4, PARVG, KLRC4-KLRK1, TMEM170A, KIR2DS1, ZNF213, SMAGP, ETNK1, PIGK, FAM193B, CHST12, SNRNP200, CLK1, CTSK, HCN3, SLC2A3, WASH6P, UBE2K,
NOS3, NPAS1, RSRP1, SV2A, COQ10A, GOLIM4, DHRS13, AGO3, CDCA7L, FBXL16, TOR4A, GCA, GARRE1, KMT2B, STMN3, KIR3DL1, MAPRE3, RNF19A, GTF2B, ICA1, FAHD2A, RNASE4, SYTL3, TFRC, TCEA2,
EEF1D, RAB1A, ZFP14, OLR1, ABI1, BCAT2, ACTR8, GDPD3, BSPRY, SLC25A46, RPL39L, CTPS1, WASHC2C, GOSR2, CTSZ, TRIP10, LRRC28, FAHD2B, CXCL1, ZFP2, PFKM, CCNYL1, H4C14, PNPT1, SCARF2,
MACROD1, KIF5B, TSPAN3, TNFRSF17, LGALS9C, ATP6V1E2, PPP1R12C, RHNO1, FBXL15, CBX2, MRPL35, CETN2, SLC15A3, SUCLA2, C1QC, CCDC136, FHL1, CRLF3, GRK5, ABCB1, CAPN1, MPZ, FGD6, GAMT, KLF12,
LEP, MCCC2, CSAD, EFHD1, PPP2R3B, ADI1, CNPY4, NDE1, RUSF1, PCED1A, CCR7, LYPD3, SLC25A40, SCMH1, RBX1, FSD1, DOCK3, OS9, MGAT4A, GART, RPE, MRPS21, PRRT3, PUDP, COA4,
VAMP3, IL24, EXOSC6, SNAP23, CSNK1E, PSRC1, PMF1-BGLAP, STEAP3, ANG, ACTN4, TUBG2, MGST2, MAPK1, LILRA3, DENND3, CLDN7, MRAS, INSIG1, SLK, VWA5A, SRFBP1, PAK1IP1, AHDC1, PLEKHB1, CYP2R1,
HESX1, PRP4K, SGCE, PGAP3, ITGA5, TMCC2, NSDHL, TBC1D20, FFAR2, MTREX, ASB6, IGSF6, CLHC1, BTBD2, DPEP3, H2AJ, DHRS1, GDPD5, UCKL1, PRCC, PKN3, NT5C3B, ADM2, TMED7-TICAM2, LSP1,
MRPL15, HS3ST2, CCL3, FOXO4, SEC23IP, RIC3, RNFT2, CNIH1, CCL3L3, BLZF1, PDE9A, CDH23, PIWIL2, VPS26A, PFKFB3, SPARC, TRPT1, PRR14, SAMTOR, NDRG3, ICAM5, PCSK1N, NUP210, ANXA2P2, RBMX,
GBP2, ADAMTSL5, TMEM50B, BRICD5, ZNF518B, THEM6, FKBP1A, REEP5, FNDC11, SERPINI1, ZDHHC24, RAB2A, NT5DC2, SNRPC, CNPY3, WNT10A, VTI1B, ABHD12, RASSF4, ZNF670, EPOR, B4GAT1, LRP5, NECTIN3, RBM17,
CMTM8, GIMAP8, ADGRL1, DECR2, LPIN1, CEP70, NIP7, PNPLA7, CD244, TRNP1, NIPSNAP2, KIR2DS5, APOL6, DYRK3, RAB3IP, SAR1B, COLEC12, ACRBP, PLEK2, YBEY, RAP1GAP, MRC1, PRDX3, SLC25A24, TMEM144,
CCND1, SUSD1, STIP1, MFSD12, NME3, LRRC20, CEP68, PHLPP2, RPS6KA1, MYO1E, CPT1C, SLC25A26, NPHP3, SLC43A1, CR2, IL18RAP, TUT4, HMOX1, TYK2, OTUB2, CNFN, KLHDC1, SMARCD3, MAN2B1, MYO1D,
TUT1, TLCD3B, TM7SF2, WDR27, KIR2DL1, SUCNR1, MAMDC4, LSM12, SDHC, SLC6A6, F12, C1RL, DLL1, KIR3DP1, MESP1, PPP1R13L, RGS19, OSBPL1A, GPR18, IFT140, WASH4P, H4C6, SYTL2, MYH10, IRF1,
BAIAP3, IZUMO4, BAIAP2L1, CTIF, MAP3K20, P3H4, SCNN1A, QDPR, ADORA3, MYO1A, ITGB7, NRP1, NANS, BIRC3, NOMO2, MRPL12, AHSA1, QTRT2, RNF24, CDKN2C, TMEM44, E4F1, ZMYND11, PUS7, CTNNAL1,
PLEKHF2, VBP1, ECRG4, FRMD3, SLBP, FBXO6, SPEG, RTP4, FBLN5, BAIAP2L2, DLK2, GSTM3, SMC2, IL3RA, LAMTOR4, SP140L, ITPKB, ITPR3, FKBP1C, PWWP3A, SLC25A37, ATP6V1F, CDV3, NRM, LGALS9,
ZBTB16, PMCHL1, SPRYD4, GZMA, CALY, RALB, CXCL2, ETFA, ZEB2, DERA, SMPDL3B, SPON1, CSNK1G2, NLRP7, KCNMA1, TENT5C, POLD3, PDE5A, TELO2, SPSB1, URB2, MT3, PMCHL2, EPHA1, MTM1,
FARP2, RBM3, MST1, SLC9A9, ESF1, STAG2, PLEKHA8P1, ADPRH, TMEM74B, GNAQ, CES4A, NSMF, ABCE1, CHCHD3, DEF8, PTTG3P, TRAK1, AQP3, HOXB7, TCEA3, BEX3, RBM28, RASSF7, OCEL1, NRDE2,
SNRPF, UTP18, FOXC1, ORMDL1, OSBPL10, MAP3K6, PPFIA3, XPNPEP2, LST1, CAPN3, TEX14, GFM1, YBX1, PLEKHG2, SIRPG, NAMPT, ATL1, ADAM9, TKFC, PMP22, SPSB3, UBE2L5, PRKCQ, TPM2, SPCS2,
C1QTNF6, DTX3L, MXRA7, PPIL3, MED8, LRRC1, SAPCD2, PIR, HCFC1, LILRA2, IPO13, CNN3, ADHFE1, MEX3B, MBD6, VPS35L, HYOU1, KRT72, CENATAC, LSM1, FAM91A1, ZDHHC19, ZNF541, CRAT, CD163,
RAD51AP1, EZR, DNAJC3, RRP15, SH2D3C, NSUN5P2, MRPS28, NNT, SWAP70, VAMP1, MRPL43, FBXO2, WDR54, CAPRIN2, SGK3, ATP23, PHLDB1, RAB5C, RNFT1, CD302, SZT2, UFM1, MPP2, IPO7, CASD1,
NOG, NDC80, PYHIN1, ZGPAT, RITA1, ETF1, WTAP, WNT1, GPR171, GTF2F2, APBA3, ALYREF, GUF1, DDX60, MCTP1, CCR1, GLUL, HM13, H4C5, DOCK7, BMERB1, DOK3, CHD9, RTL6, FUT4,
BLOC1S6, MRGBP, CNOT12, PARPBP, PPM1J, PRXL2C, CNTNAP1, INTS2, TM2D1, ARMC10, FRMD4A, NOMO3, ARSB, ME2, IFIT3, RNF216, USF2, JSRP1, UBAC2, ZNF526, APOOL, TMEM140, THRAP3, ADCK1, LRFN4,
CNTNAP2, GLS, PASK, TENT2, UPK1A, MCEMP1, F2RL1, IDH2, CSRNP2, ANXA2R, SETDB2, PRRT2, TUBA1C, ZNF580, COQ2, RAB3IL1, FAM181B, RTCA, LRCH4, PRPF3, RBP7, OTUD5, AKAP7, YTHDC1, SRRT,
ZDHHC9, MIPEP, AP3B1, CXCL12, FBXO44, F5, CLEC4C, SH3RF1, REM2, MMP19, DHRS11, TRMU, PTP4A3, RBM18, POMC, FRMD6, KIAA0040, TRPV2, PIGW, PTPA, FYCO1, SNX20, PTK2, SEPTIN6, SPAST,
EPAS1, RAB28, RNF144A, TAGLN2, ACOT7, MYL6B, RAP2A, DNM1L, DCXR, UGGT1, ABHD8, DDX10, SMAP1, EPC1, PIGX, RSBN1L, H4C11, TMEM169, GSPT2, ALS2CL, MTAP, PHC3, GBP1, TTC13, P2RX1,
MLLT6, NUP37, AMT, NDUFA9, PLK4, CDC42EP5, MICA, RPEL1, TMED10, RBM33, ARAP3, ZFAND2B, ABCA7, RASGRP3, PPP1R16B, LTBP4, VCL, DPH3P1, IL23A, C8orf44-SGK3, PMFBP1, RPL8, ZBTB48, LZTS1, SIRT4,
PPDPF, DNAJB11, ALPL, BMP2K, SLC44A2, FADS3, DNAJC11, HEXD, FZD3, PCGF2, RPN1, GPN1, ALG14, DNM1, PLCD1, SUB1, CAPN11, RAB11FIP5, CBX4, SLC2A8, PRDM8, CRIP2, HPSE, PLXDC1, SLC33A2,
ITGB1BP2, NEIL1, CCL3L1, DIS3L, TMEM106C, THOC6, TIMM21, PDHX, SORT1, SLC2A9, CEL, PIEZO1, HAX1, TMEM87B, RB1, SYP, PDXDC2P, DHRSX, SIPA1L1, KAT8, CEP152, ABLIM1, DHX15, LTB4R, ANKRD55,
MRTO4, EPHB6, TNK2, CD200R1, TP53, STAMBPL1, CGN, MAN2C1, TMEM158, CCNYL2, CD2, ZMYND10, ITPA, H4C2, NUDT11, CAMLG, CACNA1F, LRG1, BRAT1, PARVB, CLDN15, MPP1, MCOLN1, MDC1, TXNDC15,
SLC39A11, CCDC66, ACP3, CKB, NME4, METRN, AP3M2, YJEFN3, RAP2B, ALG1L2, PTH2, SIGLEC24P, MED27, SEC23B, POLR2D, TOR3A, HMGCL, IFIH1, COL1A1, UFC1, RESF1, MMRN1, ISYNA1, H4C3, PAX8,
ASPHD2, SLC39A9, STARD10, ROGDI, SNTB1, ZNF821, EFNA4, CAPN5, LCAT, RAB10, DNAJC12, ZMIZ2, DHDH, PUM3, HAMP, MMADHC, JAG2, YPEL1, VAMP5, GGCT, KLRG1, FBXO28, SPTLC1, GSE1, COL7A1,
SNX22, KIR2DL3, PSTPIP1, RIOX1, KRT2, MRPS35, TRAF3IP3, STX1A, MTMR11, TSPAN7, ATF6, PRG2, PAM, NT5M, TMX2, ISOC2, ABTB1, H4C1, DOP1B, RPL37, CDKN1C, PPP2R3C, APBB3, GNA11, ARMC6,
KIR2DS4, BCL11B, SEPTIN4, MRS2, GTF2E1, CFAP46, HNMT, ODC1, P3H3, FHIP2B, H4C4, SYNGR3, CD7, CBX7, FAAH, HSD17B8, SAMD14, FCSK, MORC4, TUFT1, FLVCR2, SLC25A34, SRRM2, MFGE8, TECR,
SNRNP70, REEP6, SLC29A1, SPRY1, TAF1D, COX19, CRELD1, SNURF, HOOK2, ID2, BET1L, RNH1, MVD, MDFIC, WDCP, NUPR1, NMI, NIPSNAP3A, MRPL55, TXNDC17, LLGL1, RAB33A, TSEN54, TMED7, BICDL1,
ROBO3, FOXA3, ALG11, RFC2, PLXNC1, CLASP2, LIG1, H3C13, NPDC1, IQGAP3, ACO2, PARD6A, BCORL1, PLA2G4B, NMRK1, CARD6, FDXR, TNFSF4, AP1G2, MRE11, SNX4, CFAP70, KRI1, CERS2, CRTAP,
CEP85, SOD2, CCDC34, TAF1C, PLPP3, TPST1, HEYL, DGKA, ERLIN2, RNF113A, CSNK1A1, GSTO2, RDH16, PGAM1, BRI3, GPATCH4, SH3GLB1, ADAP1, ALG10B, CYB5R4, YIF1B, GPAT3, DNHD1, RGS11, POMP,
ZNF775, TSC22D2, TLNRD1, CANX, TKTL1, WASH2P, ZFP82, A4GALT, SLC20A2, ARL2, TMEM9, TMEM243, CCT6A, NIPAL3, FGD2, CD5, RFX2, CRIP1, IQCK, ADCY7, MFSD1, TNFSF13, ZNF24, ECHDC2, KCTD21,
DIP2B, PKD2L1, C1QBP, LILRA1, ZAP70, TOP3B, SYNCRIP, SIT1, L3MBTL3, JAML, LAMA5, PIAS3, STRADA, RASAL1, ATP2C1, VWF, KDELR2, POMT1, MIB2, CRY2, ATP6V0C, ENO3, NAGA, EAF2, UBE2L3,
BCKDHA, CALML4, ALG5, KISS1R, FILIP1L, MICOS13, TM4SF19, MT1X, NABP1, AP3S1, DPH3, H4C9, ATF5, NLGN2, MAPK8IP3, DTX3, NHLRC2, RDH5, ELOVL4, IER5, PSMD14, HSP90AA1, NDC1, HDGF, TRAF1,
PLEKHH2, IL16, HNRNPA3, LY9, HDDC3, BCCIP, LACTB, FLOT1, GTF3C6, NME2, SPINK2, MLLT11, WDR12, SPSB2, ENO2, WFS1, PARP2, CTRC, KCTD17, MYO7A, FERMT3, LZTR1, HSF4, PFKP, SNAI3,
SMDT1, LAIR2, STARD5, ZNF609, RPS6KA4, CDC37, KIAA0513, SLC41A3, WASHC2A, YPEL4, LAPTM4B, SUSD4, CXCL3, SLC35B1, ACYP1, NUDT10, CACYBP, H3C15, SLCO2B1, KAT6A, CDK6, FLT4, STRAP, TGIF1, RCN1,
CTC1, ENC1, DMAC1, PRXL2A, SBNO1, ALG1, AK1, CRYGS, DNAJA4, GAL3ST4, BORCS6, BTBD1, SPPL2A, MECP2, EML2, CD200R1L, MORC3, GALR2, SYNE4, TCFL5, CTSV, BLNK, FAM241B, PI4K2B, CROCC,
MYOM1, PSMA1, LAIR1, CD84, NLRP1, TNFRSF21, BLVRB, LIN7B, AIG1, PPP1R35, ADAM15, DGAT1, SPIB, LGALS9B, PIDD1, PRKCZ, VPS29, NR2F6, NLRP12, JMJD7-PLA2G4B, CPLX1, SYNGR1, TMEM145, KLHL22, JKAMP,
PTRHD1, SPCS3, NDUFB5, N4BP2L2, CDK5RAP3, ARHGAP32, MARCO, RIT1, MIER1, MPZL1, MYH3, NLN, TTC21A, NRGN, ATP6V1H, CD96, SIRPB1, CYP4F22, BNIPL, PDPK1, FGFRL1, RUNDC1, MOB1B, BCL6, EBNA1BP2,
NAPA, DNAAF11, TP53I13, RIMS3, PLEKHG4, EPM2AIP1, SLC1A3, BTN2A3P, CNN2, HCFC1R1, CLEC12A, ZNF746, PLAAT3, PCOLCE, WBP1, DEPTOR, SLC1A5, KMO, ANXA2, SPEF2, RGS12, ELAPOR2, TEAD2, DNAJB2, IRAK1,
GPR34, PODXL2, ARID3B, HNRNPDL, MAD2L1, SKAP1, VAMP7, RHOC, FBN2, OAS2, BTK, FAM43A, IPO4, KIR2DS3, SLC22A17, ASAH1, FAM171A1, PEPD, DDTL, IRF3, FAM50B, ADGRA2, MRPL30, NTN5, PROS1,
DYSF, SLC30A7, ACOT9, MRPL9, ITPR2, CHMP2B, MAPK6, KMT5C, PCBD1, LAP3, SH2D2A, STING1, TBL1Y, TAFA1, ICAM1, FECH, ARMCX5-GPRASP2, DHRS4L2, TMEM14A, DPP3, CLTA, RUVBL2, HSP90AA4P, UBQLNL, ZP3,
BLOC1S5, TCIRG1, SLC38A7, ZNF365, ECD, WNT10B, MCM7, NSMCE1, ACTA2, CTSF, LRP8, PTOV1, ENG, FXYD2, SGK1, ACADVL, RRS1, TPTEP2-CSNK1E, BSDC1, NCR3, TMEM175, BCL11A, JARID2, NCBP2, CYFIP2,
RNF157, VASP, TMED2, COL18A1, L3HYPDH, AP4B1, ABCB10, LRRC56, POFUT2, PBDC1, CTBS, ZNF250, SLC30A1, LILRB2, SMC1A, STAB1, PLEKHF1, NR3C1, DDIT4, TBCD, FAM184A, PGRMC1, CXCR6, MYDGF, MRPS7,
ALG8, TM6SF1, TMOD4, CLDN12, ITFG2, IFI35, RPL13, SIX5, PDZD4, NFKBIB, TMEM26, DAPK2, TIMM22, GNRH1, PAN2, ASPRV1, HDHD3, PTTG2, ADCY4, CSF3R, PGLS, TRIM37, NLRP2, LPCAT4, UQCRC2,
PMF1, PDIA6, STK3, DCHS1, MARCKSL1, WDR59, ICAM2, PAXX, COX7B, ERICH1, TMEM71, CCDC106, RGL2, NBN, CAPN12, AKAP17BP, FCER2, SRPK2, RABAC1, ATP6V0A2, MAST4, DENND2C, CTSL, ELAPOR1, LXN,
PLEKHA5, ASIC3, ABLIM2, PRSS16, TEF, SH2D1A, RAB38, MAGED1, RPS6KA5, CLEC7A, TSPYL2, HSD17B6, MICB, PGGT1B, L2HGDH, SUSD3, FUOM, MRPL24, KIR2DL5A, POLD4, ATF7IP2, RPF2, WASH3P, MAGED2, SMAD3,
H4C12, UVRAG, ATP2A2, GNL1, CST6, LILRB5, POR, MLKL, ALPK2, ITGA4, COL6A3, HEATR3, ZFP90, MDM4, FOXP4, EMD, KIR3DS1, ELOVL1, PHF13, UHMK1, GPC2, TRABD, PDZD7, ARHGAP25, COQ7,
EPN2, GPR84, HPCAL4, CCNYL3, MPDU1, NAA10, HACD2, SLC25A13, PDE12, ARL6IP1, LY96, RELL2, MUC20, PMEL, FAM174A, DOCK1, FGD3, LRRC14, REXO5, RNASE2, RRAS, QPCT, STAT4, CALR, RDH13,
GAR1, TPCN2, TNNC1, SSBP3, SLC25A23, CMTM4, CARD19, SLC25A20, ADAMTS6, TTC27, CDK9, PPP1R13B, LILRA6, GAK, ZDHHC11, MACROH2A1, SAMHD1, TIGAR, SNX8, MAP3K12, TSPAN9, QKI, CFAP410, TTC3, GTF2IRD2,
RASGEF1A, SIPA1L2, PATJ, PMCH, XPO1, SH3BGRL2, XPC, PPM1N, COMT, SLC36A1, KRT18, ATXN7L2, GRIN3B, FAH, ARL4A, CUBN, KANK3, FXYD5, SQSTM1, VPS9D1, ADRB2, TMUB1, LARP7, LGALS4, SLC35D4,
SYT11, FXYD7, WASHC1, SEC31B, ACOX1, DLAT, TMEM268, BID, FBXO32, FAM234A, MNDA, GNB4, GABBR1, EIF4G3, RAPGEF3, MPHOSPH6, RAB24, RHBDD2, CLDND2, CALM2, MUC1, THRA, NFE2, TUBA1A, PSMA4,
ZBTB21, DLD, MYO5A, ULK1, TMEM59L, IL6, FCHO1, MTHFD2, KCNK13, TXLNB, GFI1, COLGALT1, DNAH1, CLYBL, RHOQ, FGF9, DCUN1D5, CCDC43, PLCG1, MYD88, ZNF185, PPP2R5D, RARRES1, SGSM2, KATNAL1,
RINL, HTRA1, DDT, KIFC2, GTF2F1, CEP95, TUBB3, NCK1, FGF11, CDC7, DOCK9, TRIM69, TRIB2, SERPINE2, FMNL2, IL11RA, H4C16, SMARCB1, SLC66A3, MCM5, PAFAH1B3, HABP4, TRIB3, TJP3, HIF1A,
B4GALT4, PHKB, COBLL1, KIR2DL2, GASK1B, ANKDD1A, CARD10, CMTR2, HIP1R, CMKLR1, IER5L, RELB, YPEL3, EFEMP2, KIR3DL3, SMPDL3A, CENPP, RAD9A, TUBB6, NRROS, ERP27, PILRB, GDI2, ZNF280D, TNNT1,
CLEC5A, ZSCAN18, MAP4K1, DIXDC1, GPR137B, MGP, MRPL32, COL6A1, ILF3, B4GALT3, KANSL3, AMD1, H2BC5, LYPLA1, P3H1, CD3E, PRKAA1, POU4F1, H1-2, LILRA4, RING1, PLOD1, CASZ1, P4HA2, KLRK1,
SLC49A4, ARHGAP33, TUBB4B, H4C8, DDX24, FLYWCH1, HINT3, ARMCX1, AP1B1, HEMK1, DRAP1, ITGA3, TMEM45B, KCND1, H4C15, TOPBP1, NIPSNAP1, SCIMP, DGKD, MAD2L2, OPN3, GBP3, SLC38A6, NTNG2, GPX3,
TSHZ2, DGCR6L, NCKAP1, POMGNT2, SERPINB8, MTMR12, NAAA, SLC33A1, LANCL2, ATG16L2, TSPAN4, AMOT, STAG3, CPNE1, ARL3, RP2, GNG8, VIPR1, SLC35C1, RPS23, SOX8, CLIP3, ELL2, SIGLECL1, CCND2,
SIGLEC1, KLHL3, HDAC3, PGAP2, PSMG1, FAM117B, SH3BP4, TMEM192, BTN2A1, EXOSC3, SIDT2, SPIRE1, WAC, CCR9, CUL5, AKAP8L, DYRK1B, AXIN2, SSH3, PNMA2, CTLA4, DPM3, EML3, TUBB4A, DOK4,
ANKZF1, DOK2, SLC44A1, MGLL, COLQ, UNC45A, NDRG2, CYTH4, HLA-DOA, NRP2, ZNF692, DMAC2L, RNASE3, NME1-NME2, MAPK3, PDP1, GLS2, ZFYVE16, SLC29A2, PES1, LRIG1, MYO1G, SOX12, BAALC, ITM2C,
RRP12, GFOD2, PSMB5, TMEM126A, SEPTIN3, EVL, LILRB1, CCT3, GTF2IRD2B, DNAAF5, ALDOC, SLC2A14, ANAPC13, SULF2, ATP1B3, CCL2, NOMO1, FAN1, ICAM4, GCAT, WDR97, BCL9, FOS, CDCP1, TANGO2,
RWDD2A, GTF2IRD1, WDR33, ZFX, NRAS, PEBP1, CARD9, DCUN1D1, DHRS4L1, DIDO1, DGCR6, PLXNA3, SALL2, SECISBP2, PCNX2, CAMK2N1, MRPL54, SH2B3, PLEKHB2, VPS35, ANKRD6, NME2P1, CEP135, KCNH3, MT2A,
PRC1, ASNS, ATP2A3, AK3, POLR1C, DHRS4, CBR3, ICOS, KCNJ5, NDFIP2, CMPK2, ARPC3, PPP4R4, CENPV, SLC26A6, M6PR, CCNB1IP1, RADX, COQ3, TCEAL9, HAPLN4, H2AZ1, ATP2B4, CTNNB1, HEBP1,
CDRT4, L1CAM, GBE1, ZDHHC11B, BANF1, FBXL14, RALA, MLEC, IRF6, TRPC1, SHISA2, SLC49A3, H3C14, EPHX2, CXADR, DNAJB12, NMB, CGAS, TPM4, COMMD8, LACTB2, METTL1, CA11, RTN2, DAZAP2,
VPS13D, TASOR, KIR2DP1, MYO18A, ZMYND19, MAN2B2, CDC50B, AHRR, RPS21, PPP2CB, OPA3, MUTYH, ARHGEF10L, PTGDS, CTDNEP1, FYN, ACACB, PRRT1, FAM3A, SPATS2L, CPSF4, PCCB, FHOD1, MYOM2, PRKAB2,
CORO6, PRKAG2, GCHFR, NR1H3, RNF135, PRR7, DUSP1, PHACTR1, PLAC8, GATA3, RIMKLB, DUSP14, POLE, IDH1, PTPN7, HAVCR2, ACP6, APOA1, CFP, CREBBP, XYLT2, GEMIN6, TMEM141, JCHAIN, PAQR8,
ODAD3, PTTG1, ZNF827, AKNA, WRAP73, HSPA2, APOBR, RALGPS1, AKAP17A, MON1B, NRBP2, GPRASP2, COL6A2, PHF19, ALDH6A1, CENPE, MPZL2, TBL1X, HSPH1, TRIM7
